# Sequencing Coh29 Treatment C4-2 GSE117921 1

Organism: Homo sapiens
Source: Enrichr library RNAseq Automatic GEO Signatures Human
Set type: genes differentially expressed between conditions of a GEO RNA-seq study

Up-regulated or higher (250):
AADAT, ABCA12, ACADL, ACP3, ACTRT1, ADAM28, ADAM7, AGT, AKAP12, ALG5, ALPK2, ANKRD29, AQP4, ARG1, ARHGAP11A, ARHGAP28, ARHGAP6, ASPM, ASRGL1, ATOH1, ATP8A2, BANK1, BCL11B, BCRP3, BMP6,
BMPR1B, BRCA1, BUB1B, BUD13P1, BX842568.2, BZW2, CA9, CAMK2N1, CAP2, CCDC74A, CCNA1, CDC25A, CENPE, CHPT1, CHRNA2, COCH, COL4A6, COL8A2, COL9A2, COLGALT2, CPHL1P, CRISP3, CSGALNACT1, CT45A7, CTTNBP2,
CXCL12, CYP11A1, CYP24A1, CYP4F8, DAAM2, DCLK1, DDC, DEFB132, DKK3, DNAH5, DNAH8, DSC1, DUSP4, E2F8, ECT2, EFNB2, ELOVL2, ERCC6L, ESCO2, EYA2, FAIM, FAM111B, FAM13C, FANCD2, FANCI,
FBN1, FKBP5, FSIP1, GALNT7, GALNTL6, GASK1B, GEN1, GHRHR, GJB6, GLP1R, GNB4, GNPNAT1, GPR158, GPR161, GREB1, GRIN3A, GS1-304P7.2, GULP1, HDGF, HGD, HMGCS2, HNRNPM, HRNR, IFITM1, IGF1,
IL17C, INAVA, INHBE, ISX, KCNAB3, KCNJ9, KCNK5, KCNQ5, KIF14, KIF15, KLHDC7A, KLHL1, KLK15, KLK2, KLK3, KNL1, KRT19, KRT2, LBH, LDHA, LDLRAD3, LOX, LPAR3, LRP4, LRRC31,
LRRC32, MAB21L4, MAF, MAP2K6, MCCC2, MCM10, MIPEP, MKX, MME, MMP16, MOGAT2, MPC2, MSMB, MYBPC1, NAALADL2, NAV2, NAV3, NCBP2L, NEMP2, NETO1, NKX3-1, NMU, NNMT, NOP56, NOP58,
NOX5, NUCLEOLIN, NUS1P2, OACYLP, OAS3, OR51E1, OR7E47P, OTULINL, PCLAF, PDIA6, PDK1, PEAR1, PEBP4, PFKFB3, PGLYRP2, PHGR1, PHLDA1, PIGR, PIK3AP1, PLA2G2A, PLA2G4D, PLCB2, PLEKHS1, PLOD2, PLPP1,
PMEPA1, POLQ, POU2AF3, PRSS3, PTMA, PTPRB, PTPRR, PZP2P, RAB31, RALYL, RASGRF1, RASL12, RASSF3, RP11-10G12.2, RP11-115N12.1, RP11-1319K7.1, RP11-195E2.2, RP11-382M14.1, RP11-402G3.3, RP11-56B16.2, RPRML, RRM2, RYR2, SDCBP2, SELENOP,
SFTPA2, SGO2, SLC10A7, SLC16A7, SLC2A10, SLC5A1, SLC60A1, SMAGP, SMC2, SPART, SPC25, SPOCK1, SPRY1, SRSF1, SRSF8, ST6GALNAC1, ST7, STAG1, STK39, STYXL2, SYT4, TFPI, TGM2, TGM3, THBS1,
TMC5, TMSB15A, TNFRSF19, TNFSF15, TNFSF18, TNS3, TOX3, TRHDE, TRIM49D1, TRIM49D2, TRIP13, TRPM8, TSPAN1, TTC29, TUBA3D, TYMS, UGT1A3, UGT2B11, UGT2B15, VWF, ZNF239, ZNF300, ZP1, ZPLD1, ZWILCH

Down-regulated or lower (250):
MPP3, TSPAN5, LEPR, H2AC6, FTH1P8, RELL1, PRSS23, TSPAN3, H1-2, SLC50A1, ABLIM2, JMJD7-PLA2G4B, VAT1, ALDH3A2, PSMB3P2, STRADA, TMEM178A, OCEL1, KIF1A, CH17-472G23.4, ABCA5, FTH1P3, RRM2B, FZD7, ZNF517,
TPPP, SPINT1, AC004985.12, ITGA3, SESTD1, AMN1, AKR1C3, TAPBP, ACAD11, PEG10, WWC3, STIMATE, WDR27, RSAD1, ARHGAP29, MYL6, TLCD5, PCLO, SLC22A17, OFD1, GDI1, ACACB, ZNF516, LYRM9, ALDH2,
CYP2C19, ABHD18, FAHD2B, STX16-NPEPL1, FTH1, AGPAT1, EML2, LURAP1L, RP5-994D16.11, SLC25A27, ZNF843, MICA, ACAA1, GFOD3P, NPHP3-ACAD11, USP53, CASTOR1, NPIPA1, TXNRD1, ANKRD9, SAXO4, AHCYL2, MGST1, TEAD1, WDR91,
MYH14, PIGT, GPC1, FNBP1, RP1-34B20.4, LENG8, ACO1, PTGR1, ZNF83, GALNT3, PRKCA, SYCP2L, PRODH, DNAH10OS, MARF1, GCLM, STN1, GSTK1, STIMATE-MUSTN1, LPCAT4, RCAN2, SLC9B1, PHYH, HTT, INSIG1,
ZFYVE19, INHCAP, ABHD14B, PGD, ALS2CL, PDE4DIP, UNC45A, YPEL4, ZP3RP, AC002310.11, AGAP6, CEMIP2, FTH1P15, ANO10, HMOX1, SELENBP1, CCNL2, CEP290, RRP7BP, ME1, TEP1, GSN, PIGZ, H4C14, HTRA1,
MID1IP1, TANGO2, SIRT2, IQSEC2, INTS7, G6PD, MANBA, IDUA, USP11, AL513122.2, BICDL1, LRP11, INPP4A, ALDH1L1, SFI1, ABTB1, CLU, SQSTM1, WSB1, PRMT2, ACTN4, STARD5, TAS2R5, CYP2C9, TMEM91,
LHPP, CIRBP, SLC48A1, ACSS2, PARP4, KYAT1, LSMEM1, LUC7L, C22orf39, C19orf38, NQO1, RP11-443P15.2, FAHD2A, TTC9, RGL3, PIP5K1B, SLFN5, GOLGA8B, GGT7, SLC4A11, NFE2L1, RSRP1, PLPPR2, TTLL1, TMC4,
C15orf40, DMGDH, TRIM56, FAM86FP, TTC7A, RBM6, ADARB1, FTH1P20, NEU4, FBXL5, FTH1P10, ABCA7, FDFT1, CUL9, ATG16L2, PFKFB2, POMGNT1, DUSP28, NECTIN4, ST3GAL3, SEL1L3, FTH1P11, DDB2, TUBGCP6, FLNA,
SUSD6, DCLK2, AL049829.1, PIGL, KIAA0513, STAT2, LMBR1L, ILK, IDS, PLA2G4B, EZH1, MAPRE3, CDKN2B, PCID2, L1CAM, TUBG2, FTH1P7, MRNIP, MTM1, UNC13B, DUSP15, WDR19, MAJIN, RP13-582O9.6, MTND4P20,
APLP1, BRICD5, GAD1, TMEM106B, STXBP1, ZNF333, TNFRSF21, SLC47A2, FTH1P2, SDC4, SAT1, HSPB8, ZNF496, SHC2, EPAS1, RHBDF1, TSPAN31, IRF6, FTH1P23, P3H1, ATG4B, SRGAP3, WNT9A, CTC1, RP11-694I15.7

Study: GSE117921
